Organism: Homo sapiens
Source: Enrichr library LINCS L1000 Chem Pert
Set type: genes differentially expressed after treatment with a drug or compound
Resource: https://clue.io/

Up-regulated or higher (33):
ASB4, ATP1A1, ATP2A3, ATP6V0E1, ATXN10, BRAP, CCL25, CDKN1B, CNOT3, CNOT8, CTDP1, CTRB2, CXXC1, DICER1, DIPK2B, DLEC1, DNAJC9, FAM120A, GMNN, HNRNPUL2, HSP90B1, IFI44L, IGFALS, IL27RA, ITGA2B,
ITIH4, NFX1, OAS1, PHC1, PRLH, PTK2B, ST3GAL5, ZNF821

Down-regulated or lower (28):
H2BC8, GDPD5, PTPRF, GORASP2, DEPDC5, CDKL3, OR2W1, EGLN1, CD44, DTNA, PTMA, HAVCR1, FOXG1, AP3S2, ATP6V0C, NR4A2, BABAM2, HNRNPH2, IFT122, ATP2B1, CD4, CEP76, CCNC, PLCB3, AXIN1,
SPAG7, ACOX3, BAIAP3

Gene list: CPC007 HT29 24H-mls-0425600-10.0
